MEK162
Homo sapiens, Enrichr library Proteomics Drug Atlas 2023

Set type: proteins whose abundance changes after treatment with a compound
Resource: https://www.nature.com/articles/s41587-022-01539-0

Up-regulated or higher (148):
- BCAM (basal cell adhesion molecule (Lutheran blood group))
- KANK2 (KN motif and ankyrin repeat domains 2)
- ALDH3B1 (aldehyde dehydrogenase 3 family member B1)
- PLA2G6 (phospholipase A2 group VI)
- CAPN5 (calpain 5)
- ERBB2 (erb-b2 receptor tyrosine kinase 2)
- MSRB2 (methionine sulfoxide reductase B2)
- CRIP2 (cysteine rich protein 2)
- AHNAK2 (AHNAK nucleoprotein 2)
- PDCD4 (programmed cell death 4)
- ALDH1A1 (aldehyde dehydrogenase 1 family member A1)
- FBXL8 (F-box and leucine rich repeat protein 8)
- NR3C1 (nuclear receptor subfamily 3 group C member 1)
- RASSF2 (Ras association domain family member 2)
- IFIT3 (interferon induced protein with tetratricopeptide repeats 3)
- OPTN (optineurin)
- UNC13D (unc-13 homolog D)
- TACSTD2 (tumor associated calcium signal transducer 2)
- GRN (granulin precursor)
- UBE2L6 (ubiquitin conjugating enzyme E2 L6)
- ALPK3 (alpha kinase 3)
- NEU1 (neuraminidase 1)
- BDH2 (3-hydroxybutyrate dehydrogenase 2)
- STARD9 (StAR related lipid transfer domain containing 9)
- NUCKS1 (nuclear casein kinase and cyclin dependent kinase substrate 1)
- NHSL3 (NHS like 3)
- PSMB10 (proteasome 20S subunit beta 10)
- CDKN1A (cyclin dependent kinase inhibitor 1A)
- ZNF185 (zinc finger protein 185 with LIM domain)
- ADAMTS7 (ADAM metallopeptidase with thrombospondin type 1 motif 7)
- ALDH1A3 (aldehyde dehydrogenase 1 family member A3)
- ARG2 (arginase 2)
- DNAJB2 (DnaJ heat shock protein family (Hsp40) member B2)
- SNCA (synuclein alpha)
- MTUS1 (microtubule associated scaffold protein 1)
- CDA (cytidine deaminase)
- SLC2A3 (solute carrier family 2 member 3)
- TSC22D4 (TSC22 domain family member 4)
- PLD1 (phospholipase D1)
- SH3RF2 (SH3 domain containing ring finger 2)
- MVP (major vault protein)
- PALM3 (paralemmin 3)
- HMOX1 (heme oxygenase 1)
- SAMD9 (sterile alpha motif domain containing 9)
- BCKDHB (branched chain keto acid dehydrogenase E1 subunit beta)
- AAMDC (adipogenesis associated Mth938 domain containing)
- PRSS8 (serine protease 8)
- GSDME (gasdermin E)
- SDHAF4 (succinate dehydrogenase complex assembly factor 4)
- PHLDB1 (pleckstrin homology like domain family B member 1)
- MEGF8 (multiple EGF like domains 8)
- HID1 (HID1 domain containing)
- TM7SF2 (transmembrane 7 superfamily member 2)
- PARP14 (poly(ADP-ribose) polymerase family member 14)
- PCDH1 (protocadherin 1)
- PCMTD1 (protein-L-isoaspartate (D-aspartate) O-methyltransferase domain containing 1)
- ACSF2 (acyl-CoA synthetase family member 2)
- ELMO3 (engulfment and cell motility 3)
- ABCC2 (ATP binding cassette subfamily C member 2)
- CASP9 (caspase 9)
- NIPSNAP3A (nipsnap homolog 3A)
- SYBU (syntabulin)
- AMACR (alpha-methylacyl-CoA racemase)
- CRYM (crystallin mu)
- CDK6 (cyclin dependent kinase 6)
- PARP9 (poly(ADP-ribose) polymerase family member 9)
- COBL (cordon-bleu WH2 repeat protein)
- PRR36 (proline rich 36)
- CDKN1B (cyclin dependent kinase inhibitor 1B)
- DTX3L (deltex E3 ubiquitin ligase 3L)
- L1CAM (L1 cell adhesion molecule)
- PLOD2 (procollagen-lysine,2-oxoglutarate 5-dioxygenase 2)
- ARL4C (ARF like GTPase 4C)
- TSPAN15 (tetraspanin 15)
- SRCIN1 (SRC kinase signaling inhibitor 1)
- WDTC1 (WD and tetratricopeptide repeats 1)
- RBL2 (RB transcriptional corepressor like 2)
- MMP14 (matrix metallopeptidase 14)
- ALDH6A1 (aldehyde dehydrogenase 6 family member A1)
- RBM47 (RNA binding motif protein 47)
- HABP4 (hyaluronan binding protein 4)
- MISP (mitotic spindle positioning)
- MAN1A1 (mannosidase alpha class 1A member 1)
- ENPP5 (ectonucleotide pyrophosphatase/phosphodiesterase family member 5)
- STAT2 (signal transducer and activator of transcription 2)
- SLC44A2 (solute carrier family 44 member 2 (CTL2 blood group))
- LAMB2 (laminin subunit beta 2)
- ITGB8 (integrin subunit beta 8)
- ARID5B (AT-rich interaction domain 5B)
- CCDC102A (coiled-coil domain containing 102A)
- TNS1 (tensin 1)
- KLHDC8B (kelch domain containing 8B)
- CRABP2 (cellular retinoic acid binding protein 2)
- APOL2 (apolipoprotein L2)
- IRF9 (interferon regulatory factor 9)
- CGN (cingulin)
- CLU (clusterin)
- MAP2 (microtubule associated protein 2)
- MRAS (muscle RAS oncogene homolog)
- GPC1 (glypican 1)
- ABAT (4-aminobutyrate aminotransferase)
- PGM2L1 (phosphoglucomutase 2 like 1)
- RNF213 (ring finger protein 213)
- EPN3 (epsin 3)
- IFIT1 (interferon induced protein with tetratricopeptide repeats 1)
- PNPLA2 (patatin like domain 2, triacylglycerol lipase)
- SEMA3C (semaphorin 3C)
- CXADR (CXADR cell adhesion molecule)
- PPL (periplakin)
- TUFT1 (tuftelin 1)
- ELF3 (E74 like ETS transcription factor 3)
- PLCD1 (phospholipase C delta 1)
- PACSIN1 (protein kinase C and casein kinase substrate in neurons 1)
- DPP4 (dipeptidyl peptidase 4)
- APOBEC3F (apolipoprotein B mRNA editing enzyme catalytic subunit 3F)
- MYO18A (myosin XVIIIA)
- SHFL (shiftless antiviral inhibitor of ribosomal frameshifting)
- SSH3 (slingshot protein phosphatase 3)
- OASL (2'-5'-oligoadenylate synthetase like)
- SULT1A3 (sulfotransferase family 1A member 3)
- TJP3 (tight junction protein 3)
- TPPP (tubulin polymerization promoting protein)
- FBXO2 (F-box protein 2)
- FTH1 (ferritin heavy chain 1)
- AASS (aminoadipate-semialdehyde synthase)
- MSLN (mesothelin)
- PHYH (phytanoyl-CoA 2-hydroxylase)
- MTHFR (methylenetetrahydrofolate reductase)
- ALPP (alkaline phosphatase, placental)
- CDH1 (cadherin 1)
- SYTL1 (synaptotagmin like 1)
- TGFBR3 (transforming growth factor beta receptor 3)
- PCMTD2 (protein-L-isoaspartate (D-aspartate) O-methyltransferase domain containing 2)
- ARVCF (ARVCF delta catenin family member)
- NPTXR (neuronal pentraxin receptor)
- CYP1A1 (cytochrome P450 family 1 subfamily A member 1)
- CLIC3 (CLIC family member 3)
- ARHGDIB (Rho GDP dissociation inhibitor beta)
- CASTOR2 (cytosolic arginine sensor for mTORC1 subunit 2)
- VWA5A (von Willebrand factor A domain containing 5A)
- MKNK2 (MAPK interacting serine/threonine kinase 2)
- PSMB9 (proteasome 20S subunit beta 9)
- TLL2 (tolloid like 2)
- KLK7 (kallikrein related peptidase 7)
- PBXIP1 (PBX homeobox interacting protein 1)
- EPS8L1 (EPS8 signaling adaptor L1)
- TNS3 (tensin 3)
- ZKSCAN3 (zinc finger with KRAB and SCAN domains 3)

Down-regulated or lower (148):
ADAM19 AEN AMD1 ANLN ARHGAP11A ARHGAP19 ASPM ATAD2 AURKA AURKB BCORL1 BIRC5 BLM BRCA1 BRCA2 BUB1 BUB1B CCDC138 CCNA1 CCNA2 CCNB1 CCNB2 CCND1 CCNE2 CCNF
CDC20 CDC6 CDC7 CDCA2 CDCA3 CDCA5 CDCA7 CDCA8 CDKN3 CENPE CENPF CEP112 CHAC1 CHEK1 CKAP2 CKAP2L CLSPN DEPDC1 DIAPH3 DLGAP5 DNA2 DONSON DTL DUOX1 DUSP4
DUSP5 DUSP6 E2F7 ECT2 EPHA2 ESCO2 ESPL1 ETV3 EXO1 F3 FAM111B FBXO5 FOSL1 FOXM1 GDF15 GMNN GTSE1 HIVEP2 HMMR HOXB4 HYLS1 INCENP KIF11 KIF18A KIF18B
KIF20A KIF20B KIF22 KIF23 KIF2C KIFC1 KMT5A KNL1 KPNA2 LRR1 MAFF MAP1LC3B2 MCM10 MELK MIS18BP1 MLPH MT2A MYBL2 MYC NDC80 NEIL3 NUSAP1 ODC1 ORC6 PCLAF
PIMREG PLK1 PRC1 PRELID3B PRR11 PSRC1 PTTG1 RACGAP1 RAD51 RAD51AP1 RAD54L RFWD3 RNF138 RRM2 RUNX1 SACK1D SASS6 SGO1 SGO2 SHCBP1 SKA1 SLBP SMTN SOX9 SPDL1
SPRY4 STIL STMN3 SUV39H1 TACC3 TIAM1 TK1 TNS4 TOP2A TPX2 TRIB3 TROAP TTK UBE2C UBE2S USP37 VCAN WDR76 WEE1 WNT16 YAP1 ZNF367 ZWINT
